Set: MGS144 Murine quad beta sarcoglycan def v ctl PMID Unknown
Species: Mus musculus
Database: Enrichr library SysMyo Muscle Gene Sets
Set type: genes differentially expressed in disease samples or models against controls
Resource: http://sys-myo.rhcloud.com/

Down-regulated or lower (161):
Cap1, Nppb, Pebp1, Rcn1, C3ar1, Ndn, Tmem131, Slc7a9, Ch25h, Ccn1, Urod, Cops4, Nrdc, Col4a4, Kifc2, Gpd2, Ptx3, Fut2, Dlk1, B4galt5, Eif4a2, H3c14, Rph3a, Sfrp4, Arfgap2,
Sucla2, Xbp1, Nup210, Ctsl, Prdx3, DEGS1EBF1, H3c15, H3f3b, Eif6, Pkmyt1, Rorc, Pde6b, Usp8, Abca3, Cd83, Impdh2, Itm2c, Ei24, H3c4, Hivep2, Gem, H3f3a, Arf4, Wee1, Mast1,
Fzd7, Mcl1, Vim, Gbp4, Ifi44, H3c6, Barhl1, Cma1, Vcp, Afg2a, Caprin1, Pex2, Vapa, Atf3, Cd36, Arl4a, Map2k5, Gpr65, H3c3, Slc37a4, Rgs2, Chil3, H3c7, Itga2b, Tcea1,
Trabd, Fhl4, Ankrd1, Hfe, Nup88, Ndrg2, Id3, Orc6, Asap1, Brca1, Isg20, Hsd17b4, Gykl1, Galnt3, Tgfb3, Kif13b, Ifit1, Grm8, Atxn2, Hoxd9, Idh1, Rbpms, Pvalb, Map2k4, Hsp90b1,
Cav1, Pml, Dck, Rbm3, Rpl18, Fbp2, Ppard, Zfp36, Slc6a2, Sox7, Postn, Dnaja2, Bckdha, Ccnb2, Ppic, Eid1, Slc7a2, Nfe2l2, Rad21, Calcr, Gde1, Xrn2, Sec24b, Hp1bp3, Cd93,
Mad2l1, Cd53, Vps72, EDANFKBIZ, Rbbp9, Col19a1, H3c13, OLFR744HOXA5, Mtm1, Ttc3, Dnajb6, Cybrd1, Trip6, Mstn, Bpnt1, Actg1, Gyg1, Fabp9, Decr2, Morc1, Ccl7, Suclg2, Ap3s1, Lhx3, Cog8,
H3c2, Psma1, Pla2g7, Ldb2, Gask1b, Klf4, Kif14, Adipoq, Il6, Dpysl2, Rnf103
